# AE-94-ZD47_0.1uM

Organism: Homo sapiens
Source: Harmonizome dataset NIBR DRUG-seq U2OS MoA Box Gene Expression Profiles
Set type: drug perturbation
Association: gene-drug perturbation associations by differential expression of gene following drug perturbation
Measurement: gene expression by RNA-seq

Dose=0.1uM, SB 203580, p38 MAPK Inhibitors;Stress-Activated Protein (SAP/Jun) Kinase Inhibitors;Calcium Channel Activators targeting MAPK14, CSNK1D, GAK, MAPK11, MAPK12, RIPK2 (Novartis, 176155)

Increased expression (1):
- CCNI (cyclin I)

Link: https://pubchem.ncbi.nlm.nih.gov/compound/176155
